Organism: Homo sapiens
Source: Harmonizome dataset Carcinogenome Chemical Perturbation Carcinogenicity Signatures
Set type: small molecule perturbation
Association: gene-small molecule perturbation associations by differential expression of gene following small molecule perturbation
Measurement: gene expression by L1000 assay

Increased expression (31):
PPARG HERC6 MAP7 UBQLN2 P4HTM STIMATE INPP4B PEX11A HLA-DMA CASP2 CCNH SLC27A3 ABHD6 FABP4 NOTCH1 TAF1A HOOK2 HSPA1A HILPDA ECD MCM3 MEST NFIL3 LYN CGRRF1
GADD45A TENT4A SH3D19 PRR15L SYNGR2 STXBP2

Decreased expression (43):
PCNA, TLR4, TCTN1, MAP4K4, CCNB2, ZNF586, COG2, PPP2R5E, PLK1, RNF167, PECR, EGF, CDKN1B, YME1L1, GOLT1B, DNTTIP2, GNAS, PCK2, PEG10, CTNND1, OXA1L, LDHD, GET1, MAPK13, NPPA,
CASP7, ARSF, HAX1, CDC25B, KIF5B, CD82, ZW10, BPI, WDR37, HOOK3, MMP8, ADA2, YTHDF1, GP9, FUZ, KIAA1614, SIRT2, FGF6

Gene list: CRCGN009_HEPG2_24H:E03
norethindrone 5.14 um perturbation at 24 h in HEPG2 (Carcinogenome)
